Organism: Homo sapiens
Source: DSigDB
Evidence: expression signature from Connectivity Map microarrays

Up in MCF7 cells (1):
ATF3

Compound: blebbistatin
